# CPC007 A549 24H-ncgc00183696-01-10.0

Organism: Homo sapiens
Source: Enrichr library LINCS L1000 Chem Pert
Set type: genes differentially expressed after treatment with a drug or compound
Resource: https://clue.io/

Up-regulated or higher (107):
GATD3, CD6, CST6, MISP, AP3D1, APOC4, PTPRF, TRIM13, ERC2-IT1, ACTG1, LMO4, MYDGF, HUNK, ARHGAP22, FRZB, GRN, HDAC6, SHB, AKT1, PROS1, APC2, PAGR1, COMT, CDH8, PLCE1,
TCTA, CPD, CAPN1, ADH5, ASCL1, GTF2H3, GFAP, EGOT, TLCD3A, FAM135A, COCH, SLC2A6, CTSS, DPYSL4, MEST, PGGHG, OGFRL1, PPARG, EIF3A, STIMATE, FLJ42627, CBLL1, PAX4, AP3B1, GABRP,
APC, ACVR1, RAP1GAP, EDDM3B, NKAPD1, CDC25B, PIGF, HERC5, GOLPH3, C1orf56, BBIP1, BTF3P11, BRAP, BCKDHB, ADCY2, CDKN2D, GHR, COMMD4, ANK1, EIF3M, FOXG1, CCDC81, DHX9, CASP10, DENR,
FTSJ1, ABCA4, CCKBR, GNL3L, CH25H, BRCA2, CEP76, KIR2DS5, ERAL1, DCAF13, EPM2A, KBTBD11, ATG5, CGREF1, APOOL, BIRC2, C19orf53, GADD45B, ELK1, ABCC6, APIP, IFT122, DKFZP434A062, ESRP1, ARHGAP19,
CDC45, MAPRE3, H1-10, ADAMTS8, ASGR2, CD40, TIMCC

Down-regulated or lower (38):
ADAMTS7, AJAP1, ALOX5AP, APOC2, ATF4, BSPRY, CA5BP1, CARHSP1, CCHCR1, CCND3, CCR3, CD59, DPP6, DTNA, EID1, EPO, FAM215A, FKBP4, FLNB, FNBP1, GBP1, GTF2E2, HAVCR1, IMPDH1, INHBE,
LAMA3, MELK, NR2E3, PARP2, PBX1, PMEPA1, PPID, PTPRF, PVALB, PVR, RXYLT1, TBC1D1, TNIP1
